# CPC002 HCC515 24H-clofibric acid-10.0

Organism: Homo sapiens
Source: Enrichr library LINCS L1000 Chem Pert
Set type: genes differentially expressed after treatment with a drug or compound
Resource: https://clue.io/

Up-regulated or higher (79):
- DYNC1LI1 (dynein cytoplasmic 1 light intermediate chain 1)
- NPHP4 (nephrocystin 4)
- AOAH (acyloxyacyl hydrolase)
- IFNA2 (interferon alpha 2)
- LGALS8 (galectin 8)
- ALG12 (ALG12 alpha-1,6-mannosyltransferase)
- REEP4 (receptor accessory protein 4)
- MARS1 (methionyl-tRNA synthetase 1)
- ADAMTS8 (ADAM metallopeptidase with thrombospondin type 1 motif 8)
- PGM5 (phosphoglucomutase 5)
- VEGFA (vascular endothelial growth factor A)
- LSM14A (LSM14A mRNA processing body assembly factor)
- PRX (periaxin)
- ATP2C1 (ATPase secretory pathway Ca2+ transporting 1)
- ASB4 (ankyrin repeat and SOCS box containing 4)
- RFX1 (regulatory factor X1)
- IL16 (interleukin 16)
- PLXDC1 (plexin domain containing 1)
- RREB1 (ras responsive element binding protein 1)
- DBI (diazepam binding inhibitor, acyl-CoA binding protein)
- CCL8 (C-C motif chemokine ligand 8)
- EDA2R (ectodysplasin A2 receptor)
- CLN5 (CLN5 lysosomal BMP synthase)
- WNT7A (Wnt family member 7A)
- DCAF8 (DDB1 and CUL4 associated factor 8)
- ARID4B (AT-rich interaction domain 4B)
- ADRA1A (adrenoceptor alpha 1A)
- CDK1 (cyclin dependent kinase 1)
- AGPAT5 (1-acylglycerol-3-phosphate O-acyltransferase 5)
- OLFML2B (olfactomedin like 2B)
- AK2 (adenylate kinase 2)
- SPICE1 (spindle and centriole associated protein 1)
- DLX5 (distal-less homeobox 5)
- NRXN2 (neurexin 2)
- WSB2 (WD repeat and SOCS box containing 2)
- SNHG20 (small nucleolar RNA host gene 20)
- RPA3 (replication protein A3)
- NPEPL1 (aminopeptidase like 1)
- TEAD4 (TEA domain transcription factor 4)
- CCND2 (cyclin D2)
- SLC29A1 (solute carrier family 29 member 1 (Augustine blood group))
- DNAH3 (dynein axonemal heavy chain 3)
- ASAP2 (ArfGAP with SH3 domain, ankyrin repeat and PH domain 2)
- GLRX (glutaredoxin)
- STK39 (serine/threonine kinase 39)
- AOX1 (aldehyde oxidase 1)
- ERAP1 (endoplasmic reticulum aminopeptidase 1)
- SYT1 (synaptotagmin 1)
- PLA2G2E (phospholipase A2 group IIE)
- ANK2 (ankyrin 2)
- ATN1 (atrophin 1)
- LOC440434
- BNIP3 (BCL2 interacting protein 3)
- SERPINB13 (serpin family B member 13)
- PGM1 (phosphoglucomutase 1)
- PPP1R14B (protein phosphatase 1 regulatory inhibitor subunit 14B)
- SRSF11 (serine and arginine rich splicing factor 11)
- F7 (coagulation factor VII)
- AKAP13 (A-kinase anchoring protein 13)
- NRIP3 (nuclear receptor interacting protein 3)
- HIPK3 (homeodomain interacting protein kinase 3)
- ZBTB3 (zinc finger and BTB domain containing 3)
- SOX11 (SRY-box transcription factor 11)
- BABAM2 (BRISC and BRCA1 A complex member 2)
- DIAPH3 (diaphanous related formin 3)
- KLHDC8A (kelch domain containing 8A)
- GATA2 (GATA binding protein 2)
- IPPK (inositol-pentakisphosphate 2-kinase)
- ACAA2 (acetyl-CoA acyltransferase 2)
- SRGN (serglycin)
- RAD50 (RAD50 double strand break repair protein)
- PKLR (pyruvate kinase L/R)
- CCDC15 (coiled-coil domain containing 15)
- AASS (aminoadipate-semialdehyde synthase)
- RPA1 (replication protein A1)
- KLHL27 (kelch like family member 27)
- SQLE (squalene epoxidase)
- PPID (peptidylprolyl isomerase D)
- TM4SF1 (transmembrane 4 L six family member 1)

Down-regulated or lower (43):
- CAPN1 (calpain 1)
- AKR1C3 (aldo-keto reductase family 1 member C3)
- RAD9A (RAD9 checkpoint clamp component A)
- ASMTL (acetylserotonin O-methyltransferase like)
- CTSS (cathepsin S)
- CIB2 (calcium and integrin binding family member 2)
- ADRB2 (adrenoceptor beta 2)
- CALY (calcyon neuron specific vesicular protein)
- DPT (dermatopontin)
- PRB1 (proline rich protein BstNI subfamily 1)
- KDELR2 (KDEL endoplasmic reticulum protein retention receptor 2)
- C6orf62 (chromosome 6 open reading frame 62)
- NCAPD2 (non-SMC condensin I complex subunit D2)
- NR4A3 (nuclear receptor subfamily 4 group A member 3)
- CAPN10 (calpain 10)
- ALMS1 (ALMS1 centrosome and basal body associated protein)
- PPP1R12B (protein phosphatase 1 regulatory subunit 12B)
- CD3G (CD3 gamma subunit of T-cell receptor complex)
- IGFBP1 (insulin like growth factor binding protein 1)
- KRT8P12 (keratin 8 pseudogene 12)
- KCNN4 (potassium calcium-activated channel subfamily N member 4)
- IGFBP2 (insulin like growth factor binding protein 2)
- PRDM16 (PR/SET domain 16)
- AP1M2 (adaptor related protein complex 1 subunit mu 2)
- AREG (amphiregulin)
- CEP97 (centrosomal protein 97)
- CACNB1 (calcium voltage-gated channel auxiliary subunit beta 1)
- BTF3P11 (basic transcription factor 3 pseudogene 11)
- FAM149B1 (family with sequence similarity 149 member B1)
- PTPRC (protein tyrosine phosphatase receptor type C)
- KNOP1 (lysine rich nucleolar protein 1)
- ITGA8 (integrin subunit alpha 8)
- PSMC6 (proteasome 26S subunit, ATPase 6)
- AGK (acylglycerol kinase)
- PUM2 (pumilio RNA binding family member 2)
- ALDH3B1 (aldehyde dehydrogenase 3 family member B1)
- ASMT (acetylserotonin O-methyltransferase)
- CALU (calumenin)
- DPY19L2P2 (DPY19L2 pseudogene 2)
- DHRS2 (dehydrogenase/reductase 2)
- DECR2 (2,4-dienoyl-CoA reductase 2)
- IGF2R (insulin like growth factor 2 receptor)
- DNPH1 (2'-deoxynucleoside 5'-phosphate N-hydrolase 1)
